Organism: Homo sapiens
Source: Enrichr library LINCS L1000 Chem Pert
Set type: genes differentially expressed after treatment with a drug or compound
Resource: https://clue.io/

Up-regulated or higher (56):
ABHD4, AK2, AKR1C3, AMDHD2, AOX1, ARHGAP25, ARMC9, ASIC2, ASMT, ATP2B1, BCR, CACNG4, CAPN6, CCR9, CD33, CDK5RAP3, CEP85, CERS4, CETN2, CHCHD7, CHMP1B, CLDN7, CNPY2, COL19A1, COPZ2,
CST8, DGCR11, EHD1, EIF2B3, EMC7, EZH2, FAM149B1, GRM1, GYPA, HEBP1, HEMK1, HLF, HLTF, HOMER2, JPT2, KCTD5, KIF2C, LCOR, MTERF3, NOS3, PEA15, PHKB, PPIL2, PRKAR1A, RAP1GAP,
SH3BP5, SLC5A6, SYK, TBC1D1, TCERG1, XBP1

Down-regulated or lower (39):
- NQO2 (N-ribosyldihydronicotinamide:quinone dehydrogenase 2)
- IL16 (interleukin 16)
- AP3S2 (adaptor related protein complex 3 subunit sigma 2)
- CDK16 (cyclin dependent kinase 16)
- TEAD3 (TEA domain transcription factor 3)
- JUN (Jun proto-oncogene, AP-1 transcription factor subunit)
- GLRX (glutaredoxin)
- ADAMTS7 (ADAM metallopeptidase with thrombospondin type 1 motif 7)
- CALU (calumenin)
- NALF2 (NALCN channel auxiliary factor 2)
- TP53BP1 (tumor protein p53 binding protein 1)
- DPY19L2P2 (DPY19L2 pseudogene 2)
- PTK2B (protein tyrosine kinase 2 beta)
- MMP1 (matrix metallopeptidase 1)
- TBKBP1 (TBK1 binding protein 1)
- SNHG20 (small nucleolar RNA host gene 20)
- AKT1 (AKT serine/threonine kinase 1)
- JMJD7 (jumonji domain containing 7)
- KNOP1 (lysine rich nucleolar protein 1)
- PTPRF (protein tyrosine phosphatase receptor type F)
- ADRA1A (adrenoceptor alpha 1A)
- ATP8B2 (ATPase phospholipid transporting 8B2)
- DNPH1 (2'-deoxynucleoside 5'-phosphate N-hydrolase 1)
- MYO10 (myosin X)
- DPM3 (dolichyl-phosphate mannosyltransferase subunit 3, regulatory)
- ANAPC5 (anaphase promoting complex subunit 5)
- TANC2 (tetratricopeptide repeat, ankyrin repeat and coiled-coil containing 2)
- CTAG2 (cancer/testis antigen 2)
- BRD3OS (BRD3 opposite strand)
- IL27RA (interleukin 27 receptor subunit alpha)
- TM4SF1 (transmembrane 4 L six family member 1)
- MPP3 (MAGUK p55 scaffold protein 3)
- CDKN2D (cyclin dependent kinase inhibitor 2D)
- TALDO1 (transaldolase 1)
- IGFBP1 (insulin like growth factor binding protein 1)
- RNMT (RNA guanine-7 methyltransferase)
- KLF9 (KLF transcription factor 9)
- KATNA1 (katanin catalytic subunit A1)
- BBIP1 (BBSome interacting protein 1)

Gene list: CPC006 A549 6H-abt-751-10.0
